tamoxifen DB00675 human GSE28645 sample 2496
Homo sapiens, Enrichr library Drug Perturbations from GEO

Study: GSE28645
Set type: genes differentially expressed after treatment with a drug or compound
Resource: http://www.ncbi.nlm.nih.gov/geo/

Up-regulated or higher (386):
DNAI4, TNS2, TSNAX-DISC1, ATP4A, CSAG3, LINC01588, TENT4A, CCDC160, LINC01963, HNRNPU, ANKRD28, LOC339568, LOC202025, CLHC1, MIR503HG, CCL17, RHOF, PIWIL4, RAPGEFL1, DCAF4, HTR2B, PAQR6, LINC01252, CFAP70, ZNF10,
ANKRD30B, ADHFE1, LOC100506083, CHST9, HLA-DQA1, RRH, CDKN2B-AS1, LONRF2, ZNF137P, LOC100134822, CYTOR, TPH1, TAPT1-AS1, LOC100507100, CAPN8, LOC101928988, ITPK1-AS1, RAPGEF4, XAB2, LOC100133131, CCDC50, ATP6V0D2, ACE2, STYK1, SPTLC3,
RSPH1, NDUFB8, RBM24, PSD2, BCAS1, SPRR3, HTN3, MCF2L-AS1, FLJ31356, KCNK5, PLCG1-AS1, TWNK, PAGE4, ALDH2, C6orf58, LOC100510697, LINC01410, HLA-DRA, TRIM73, KRT6B, RGPD2, TRPA1, LRIG3, SLC22A1, AGAP10P,
MACF1, PATL2, NXF2, CYP46A1, POLR2J4, C14orf39, FTX, LOC100131564, MROH6, SPRY4-IT1, LOC100131015, FSTL5, SLC2A6, U2SURP, LOC114224, CRIP1, ADAMTS3, LOC100506019, NRIP1, AFDN-DT, PINLYP, TUBAL3, LOC646762, ZNF579, BCO1,
KIAA0319, DHRS11, SPRR1A, DMXL2, NPIPB3, LOC100506606, CDK18, B3GALT5, LOC280665, SECTM1, S100P, FSIP2, ATP11A-AS1, GNAS-AS1, CDK5RAP3, TMEM161B-DT, LRP5L, FAR2P2, TMED6, FLJ38717, NBPF8, ZNF404, ZRSR2, HEY2, C1QTNF6,
PPFIA4, LINC01087, LOC100289230, CBFA2T3, RAB37, ISG20, NINL, ASIC3, LRP2BP, UGT2B28, ENPP2, PMS2P9, DISC1, AMT, POTEM, PCDHB2, C16orf54, RRN3P3, CCDC144BP, HSPBAP1, FCGR2B, HSD11B2, TTC21B, C6orf147, TMEM91,
ZC3H12D, IQUB, ANKRD36C, LOC100506030, IGFBP6, MYB, VANGL2, NME9, HTRA4, PBOV1, LINC00592, CXCL11, TPTE2P6, SLC2A2, LOC101927588, GADD45G, LOC200609, LRRC74BNL, C1QTNF9, LECT2, FAR2P1, GPR146, LOC100506022, LOC284578, TM4SF18,
LOC100507619, CBLIF, ACY3, PLA1A, UBA7, LOC100422781, LOC100287497, LINC00173, KCNK6, HCG26, CACNB2, ATXN2L, LRRC69, OR2B6, PHYHIPL, MAP3K8, SNORA28, LOC284009, LOC100506395, SNORA21, LOC100134937, TMEM140, KHDC1L, GUCY1B2, HOXC9,
EBF4, LOC284513, MGC27345, KLRA1P, GSAP, LINC00685, SPAG17, PLEKHH2, PAN3-AS1, LOC100505942, SLC6A3, SLC15A3, SDHAP3, ZHX2, SPRR1B, CILP, CPNE5, LOC100506245, LINC00997, THBS3, CLEC2D, KAT2A, HEG1, JAKMIP3, HPX,
TENM4, LINC00328, SLC26A8, LOC100129767, ZNF750, LHX4-AS1, SALL4, IL18R1, LRRC37A3, LINC00324, INSYN2A, PRSS27, KANK3, LOC643355, EIF3B, LOC653581, CXXC4, ANKRD36B, MTCP1, LOC100506165, CRIPAK, IDI2, LOC100507419, ZCCHC18, LOC100288860,
ZNF165, LINC01000, TSKU, JAK2, ASPRV1, LOC221272, HLA-DPA1, LOC100287689, SLC38A12, MEIOB, AMPD1, GBP4, LINC00930, ALMS1-IT1, SLC26A10P, BTK, SYPL2, PGLYRP2, LINC01355, NRBP2, LOC100132352, TFAP4, AGAP11, GAL3ST4, LOC100510649,
LOC101929719, FGR, LPXN, ZMYND15, SPARCL1, LOC642846, LOC286154, FBLN7, LOC100127886, IGFBP4, FAM66D, RFX6, ZNF541, LOC283922, RRS1-DT, IGIP, SYNE3, LOC286009, LMNTD2, ARHGAP36, LOC283588, EVPL, CCL5, CFDP1, RXRG,
LOC101928837, BAGE4, MGC12488, NR2E3, LOC101927131, FAM184A, CYP4F11, PLGLB1, CYP2E1, LOC100507279, SERPING1, MAD1L1, ANO3, WHRN, PI4KA, LINC00597, SRSF4, LOC153682, LOC286149, AK8, C11orf65, LOC100508342, ASB13, HCAR3, CCDC180,
ATP6V1C2, TBC1D3H, LOC145474, LOC100128868, TAAR3P, MIR17HG, NPIPB15, FLNB, GOLGA8B, GZMA, EOLA1-DT, LOC100289026, AFMID, LINC00879, LOC642533, FAM201A, C17orf67, LOC283485, FKBP11, ZBTB48, ANKRD45, TAF7L, LOC155060, SCN1A, LOC152286,
C21ORF116, PIGR, ZNF695, SAP30L-AS1, PHLDA1, LOC221946, CLCF1, HTN1, ZNF738, IVL, DUSP5P1, BIRC3, GEM, NGDN, TTC6, RNF148, LOC100506076, LOC100507153, CBY3, TTLL6, ZC3H12A, MUC19, OR1I1, LOC100507487, TEX11,
PCP2, SMTNL2, LOC100505956, C1orf54, NCF2, LOC100508544, ZNF805, DEFB108B, PDXDC2P, LOC100506730, RHOU

Down-regulated or lower (214):
ACOT8, ALYREF, AMIGO2, ANXA10, APELA, AUH, BEND6, BLMH, BRINP3-DT, C12orf43, C19orf33, C3orf52, CAB39L, CAMKMT, CAPN14, CCDC70, CDC42-IT1, CDH5, CDO1, CEBPA-DT, CFAP300, CFHR1, CH25H, CHKB-DT, CHRNB4,
CHSY3, CISH, CLDN1, CLTRN, CMTM8, CNN2, CNNM4, COG6, CSPG5, CTTNBP2NL, CXCL3, CYB5R4, CYP4Z2P, DDX60, DNAH5, DNAI3, DRC12, DUSP19, EGLN3, ENTPD3, ENTPD3-AS1, ERFE, ETNPPL, F13A1, FAM111B,
FAM171A1, FAM223B, FCMR, FGD1, FLJ90680, FOS, FOXD1, FOXD2, FRAT1, FRMD6-AS1, GASK1A, GJB2, GPAM, GPM6A, GPR137C, GTF2I, H2AC15, H4C4, H4C5, HAGLR, HESX1, HEY1, HNRNPCL1, HSF5, HSPA2,
ID1, IFI44L, IFIT1, IFNA5, IGSF11, IL10RB, IL1R1, IL6, IL7, IRGM, ITPR1-DT, KCNQ5, KLHDC8B, KRTAP4-1, LAMP3, LINC00115, LINC00607, LINC01012, LINC01180, LINC01465, LOC100129029, LOC100129309, LOC100129461, LOC100130856, LOC100130992,
LOC100288985, LOC100289098, LOC100505606, LOC100505712, LOC100505759, LOC100505774, LOC100506082, LOC100506354, LOC100506476, LOC100507315, LOC100507547, LOC100507642, LOC100510224, LOC100510485, LOC100996286, LOC101927058, LOC101928495, LOC101928718, LOC150051, LOC286071, LOC338620, LRRN3, LYG1, MAP3K14, MEG9,
MKS1, MMACHC, MOSMO, MTARC2, NDP, NID2, NOG, NOVA1, NTS, NUDT11, ODAM, OLFML3, OSR1, PCDHB4, PCP4L1, PDGFRL, PHKA1, PIBF1, PKIA, PLA2G4F, PLAC1, PLIN3, POFUT4, POGLUT2, PPP1R3C,
PTCD2, PTGS2, PXDN, RAB33A, RAB9B, RAD54L2, RBM38, RNF157-AS1, RNF214, S100A12, SACK1B, SCG5, SCNN1G, SENP8, SERPINH1, SERTAD3, SFTA2, SHISA3, SLC6A13, SLC6A14, SLITRK6, SLURP1, SMIM10L2B, SNAPC1, SOCS7,
SOWAHA, SOX9, SPINDOC, SPINK1, SPMIP6, ST7-AS1, STK24-AS1, STMP1, STX19, SYNC, TAC1, TMEM117, TMEM139, TMEM170B, TMEM182, TMEM31, TMEM47, TOLLIP-DT, TPK1, TPST2, TPTE2P1, TRIM21, UBXN8, USP46-DT, VASP,
VLDLR, WDR76, WNT10B, ZFP2, ZFP69B, ZKSCAN3, ZNF566, ZNF570, ZNF610, ZNF624, ZNF667-AS1, ZNF669, ZNF793, ZNRD2-DT
